Set: Bentamapimod_KATO III
Species: Homo sapiens
Database: Harmonizome dataset Tahoe Therapeutics Tahoe 100M Perturbation Atlas
Description: Bentamapimod perturbation in KATO III cell line (Tahoe Therapeutics)
Set type: drug perturbation
Association: gene-drug perturbation associations by differential expression of gene following drug perturbation
Measurement: gene expression by RNA-seq

Increased expression (100):
- HSP90AA1 (heat shock protein 90 alpha family class A member 1)
- B2M (beta-2-microglobulin)
- FTL (ferritin light chain)
- EIF1 (eukaryotic translation initiation factor 1)
- RPS6 (ribosomal protein S6)
- RPL23 (ribosomal protein L23)
- RPS19 (ribosomal protein S19)
- RPS3 (ribosomal protein S3)
- TMC5 (transmembrane channel like 5)
- RPL35A (ribosomal protein L35a)
- IFI27 (interferon alpha inducible protein 27)
- LOC102724023 (glutamine amidotransferase class 1 domain containing 3B)
- RPS8 (ribosomal protein S8)
- RPS12 (ribosomal protein S12)
- LCN2 (lipocalin 2)
- RPL19 (ribosomal protein L19)
- AGR3 (anterior gradient 3, protein disulphide isomerase family member)
- RPLP1 (ribosomal protein lateral stalk subunit P1)
- MACC1 (MET transcriptional regulator MACC1)
- RPL18 (ribosomal protein L18)
- RPL37A (ribosomal protein L37a)
- RPL12 (ribosomal protein L12)
- S100P (S100 calcium binding protein P)
- CEACAM5 (CEA cell adhesion molecule 5)
- IFI6 (interferon alpha inducible protein 6)
- RPL9 (ribosomal protein L9)
- MBNL2 (muscleblind like splicing regulator 2)
- RPS27 (ribosomal protein S27)
- RPS17 (ribosomal protein S17)
- RPL26 (ribosomal protein L26)
- HSP90AB1 (heat shock protein 90 alpha family class B member 1)
- RPS25 (ribosomal protein S25)
- DSTN (destrin, actin depolymerizing factor)
- SEC61G (SEC61 translocon subunit gamma)
- PSMA7 (proteasome 20S subunit alpha 7)
- AKAP9 (A-kinase anchoring protein 9)
- IFITM3 (interferon induced transmembrane protein 3)
- NDRG1 (N-myc downstream regulated 1)
- POTEF (POTE ankyrin domain family member F)
- CALM1 (calmodulin 1)
- RPLP0 (ribosomal protein lateral stalk subunit P0)
- RPL36 (ribosomal protein L36)
- RPS14 (ribosomal protein S14)
- FTH1 (ferritin heavy chain 1)
- NUPR1 (nuclear protein 1, transcriptional regulator)
- EIF2AK2 (eukaryotic translation initiation factor 2 alpha kinase 2)
- RPL35 (ribosomal protein L35)
- ATF4 (activating transcription factor 4)
- RPL5 (ribosomal protein L5)
- RPS29 (ribosomal protein S29)
- COXFA4 (cytochrome c oxidase associated subunit FA4)
- PTPRK (protein tyrosine phosphatase receptor type K)
- RPL17-C18orf32 (RPL17-C18orf32 readthrough)
- RPL10A (ribosomal protein L10a)
- S100A11 (S100 calcium binding protein A11)
- HLA-A (major histocompatibility complex, class I, A)
- ASTN2 (astrotactin 2)
- GOLGA4 (golgin A4)
- GSTP1 (glutathione S-transferase pi 1)
- ANXA1 (annexin A1)
- RACK1 (receptor for activated C kinase 1)
- IFITM1 (interferon induced transmembrane protein 1)
- RPS16 (ribosomal protein S16)
- RPL27 (ribosomal protein L27)
- RPL7 (ribosomal protein L7)
- RPL11 (ribosomal protein L11)
- CLDN4 (claudin 4)
- HSPD1 (heat shock protein family D (Hsp60) member 1)
- RPL30 (ribosomal protein L30)
- LIMA1 (LIM domain and actin binding 1)
- UQCRB (ubiquinol-cytochrome c reductase binding protein)
- DST (dystonin)
- COX4I1 (cytochrome c oxidase subunit 4I1)
- DSPP (dentin sialophosphoprotein)
- MARCKS (myristoylated alanine rich protein kinase C substrate)
- CBX3 (chromobox 3)
- RPL13A (ribosomal protein L13a)
- TMBIM6 (transmembrane BAX inhibitor motif containing 6)
- ISG15 (ISG15 ubiquitin like modifier)
- RPL28 (ribosomal protein L28)
- RPS21 (ribosomal protein S21)
- RPL31 (ribosomal protein L31)
- ENO1 (enolase 1)
- RPL34 (ribosomal protein L34)
- RPS20 (ribosomal protein S20)
- RPS5 (ribosomal protein S5)
- DCAF7 (DDB1 and CUL4 associated factor 7)
- MYADM (myeloid associated differentiation marker)
- TPT1 (tumor protein, translationally-controlled 1)
- SNRPB2 (small nuclear ribonucleoprotein polypeptide B2)
- GDA (guanine deaminase)
- SEC62 (SEC62 preprotein translocation factor)
- SERF2 (small EDRK-rich factor 2)
- NACA (nascent polypeptide associated complex subunit alpha)
- RPL7A (ribosomal protein L7a)
- RPLP2 (ribosomal protein lateral stalk subunit P2)
- RPL37 (ribosomal protein L37)
- TES (testin LIM domain protein)
- EPCAM (epithelial cell adhesion molecule)
- TMF1 (TATA element modulatory factor 1)

Decreased expression (100):
GMDS, NPSR1, HSPA5, CEMIP, FGFR2, MAML2, HSP90B1, FLNB, EHBP1, GPRC5A, CEACAM6, ACTN4, ASPH, KRT8, PDIA3, AHNAK, EMP1, HSD17B12, SLC7A11, AGAP1, TNIK, PDIA4, PRKCA, ANXA2, H1-0,
ITGA6, FAT1, ATF7IP2, CANX, BCL2L1, TMEM123, FNDC3B, TNFRSF10B, CUX1, ANLN, ASAP2, SLC2A1, ABCC3, CTNNB1, PTPRN2, SAMD12, LPP, RBM39, IARS1, SPTBN1, HNRNPA2B1, TANC1, GFPT1, MSI2, KLHL29,
SHB, ZFAND3, SCD, SLC6A14, MECOM, ANKRD11, NHSL1, DDX5, DLC1, RAD51B, CAPN8, NF1, TFRC, YAP1, MYH9, EXOC4, TCF12, VCL, CD55, DENND1A, MPRIP, WARS1, TRPS1, ATXN1, SEPTIN9,
ECT2, SLC20A2, FBXO11, ACACA, ATP1B1, MTHFD1L, PARP4, CYP3A5, ANO1, ROCK2, KRT7, TNRC18, CTBP2, BIRC6, CD46, KDM4C, FAF1, SULF2, SLCO1B3-SLCO1B7, INSIG1, EIF4G3, PPP6R3, CDK13, TPM4, POLA1
